Organism: Homo sapiens
Source: Harmonizome dataset Carcinogenome Chemical Perturbation Carcinogenicity Signatures
Set type: small molecule perturbation
Association: gene-small molecule perturbation associations by differential expression of gene following small molecule perturbation
Measurement: gene expression by L1000 assay

Increased expression (7):
EDEM1, ARID5B, DDX10, BACE2, ST3GAL5, TBC1D31, APOE

Decreased expression (17):
- POLR2I (RNA polymerase II subunit I)
- TBCB (tubulin folding cofactor B)
- TMEM147 (transmembrane protein 147)
- ATP6V1D (ATPase H+ transporting V1 subunit D)
- XPNPEP1 (X-prolyl aminopeptidase 1)
- THAP11 (THAP domain containing 11)
- TLK2 (tousled like kinase 2)
- COG2 (component of oligomeric golgi complex 2)
- VTI1B (vesicle transport through interaction with t-SNAREs 1B)
- ANKRD27 (ankyrin repeat domain 27)
- GPATCH1 (G-patch domain containing 1)
- CA8 (carbonic anhydrase 8 (inactive))
- LIN37 (lin-37 DREAM MuvB core complex component)
- PSENEN (presenilin enhancer, gamma-secretase subunit)
- COX6B1 (cytochrome c oxidase subunit 6B1)
- ZNF146 (zinc finger protein 146)
- EIF2B2 (eukaryotic translation initiation factor 2B subunit beta)

Gene set: CRCGN016_MCF10A.TP53.M_24H:I18
ditiocarb-sodium-trihydrate 11.03 um perturbation at 24 h in MCF10A.TP53.M (Carcinogenome)
